Gene list: AB-16-HE44_0.1uM
Species: Homo sapiens
Database: Harmonizome dataset NIBR DRUG-seq U2OS MoA Box Gene Expression Profiles
Description: Dose=0.1uM, 2-Aminobenzenesulfonamide, Carbonic anhydrase inhibitor targeting CA1, CA3, CA4, CA5A, CA8, CA11, CA5B, CA10 (Novartis, 72894)
Link: https://pubchem.ncbi.nlm.nih.gov/compound/72894
Set type: drug perturbation
Association: gene-drug perturbation associations by differential expression of gene following drug perturbation
Measurement: gene expression by RNA-seq

Increased expression (45):
RPL41, GAPDH, RPS27, PPDPF, RPL37A, COX8A, NF2, ROMO1, LOC112694756, BLVRB, LAGE3, TMEM9, RPL18, RPL35A, EIF5AL1, ELOB, LGALS1, GSDMD, CST3, MT1E, RPL18A, SNX8, RPL28, HMGA1, TMEM109,
MYL9, UBA52, PSMB3, SNRPB, SHISA5, C19orf33, SNRPD2, HIGD2A, KRT17, RPS19, RPS15, GUK1, MAP7D1, SEC61A1, MEA1, FAU, SSNA1, BCL7C, ATOX1, RHOG

Decreased expression (10):
NFKBIA, FKBP1A, LRRC37B, HRNR, GOLGA4, TARDBP, RXYLT1, MAGEF1, MBOAT2, PTPRK
